Organism: Mus musculus
Source: Enrichr library RNA-Seq Disease Gene and Drug Signatures from GEO
Set type: genes differentially expressed between conditions of a GEO RNA-seq study
Resource: http://www.ncbi.nlm.nih.gov/geo/

Up-regulated or higher (499):
Tet2, N4bp2, Pdcd4, Nbea, Itgb2, Mtrnr2l7, Gm29216, Trim8, Rnf169, Zeb2, Eno1, Fry, Rpl32, Tmem38b, H1f2, Stag2, Gm13370, H1f0, H2ac19, Cep68, Slc45a3, Tubb6, Calcrl, Galnt1, Ganab,
Ikzf2, Tjp1, Gnai2, Pygb, Plec, Csf2rb, Pim1, Dgkz, Dlk1, Fos, Rps9, Gm10275, HIST1H2AP, Gm10288, Rftn1, Susd6, H2bc7, H3c7, Slc22a3, Slc38a1, H3c11, Aspm, Cd93, Myh9, Itga2b,
Creb5, Ankrd11, Rrm1, Arhgdib, Wasf2, H4c16, Tlk2, H4c8, Vim, Uhmk1, Tspo, Tnfaip3, Kif21b, Emilin2, Cotl1, Ubc, Nfam1, Wdr1, St3gal1, Camk2a, Depdc1b, Runx3, Eif4g2, Scamp3, H3c4,
Ptbp3, Pcdh7, Sox6, Adgrl4, H3c1, Ache, Pold3, Atp6v0a2, H4c9, Ncor1, Pum2, Tiam1, Col4a1, Rbm39, Fam174b, Tuba4a, Sipa1l1, F2r, Pbx1, Arhgap18, Atxn7l1, Ifitm2, Arrb1, Fryl, Fermt3,
Myo7a, Qki, Robo3, Gnas, Itga6, Cst7, Meis1, Top2b, Psat1, Btk, Ppp1r12c, Gm10240, Exoc3l2, Dusp1, Rab5c, Btg1, Fxyd5, Srsf5, Nfkb1, H2bc13, H2bc12, Rplp0, Nucks1, Chtf8, Prkcq,
Lcp2, Ptprc, Cd274, Samsn1, Rbm38, Zfp36, Thbs1, Fes, Ywhab, Mcm2, Atp11a, Cited2, Srgap2, H1f4, Itga9, Rps25, Nlrc3, Hp1bp3, H3c2, Pde2a, Plxnd1, Rbbp4, Sypl1, Zmynd8, H2bc9,
H2bc11, B4galnt1, Lpcat2, Itpripl2, Ncoa3, Gm17132, P2rx7, Itga4, Top2a, Gm17131, Usp19, Rpl3, Podxl, Samd14, Lbr, Atp2a3, Slc41a3, Col4a2, Rac2, Foxp1, Map3k6, Kit, Srsf1, H2bc8, Arhgef3,
Rps24, Fau, Pde3b, Cd48, Ttyh3, Gm42785, Phf14, Birc6, Slco3a1, Gvin4, Rac1, H2ac8, Bak1, Stard9, Kctd12, Hnrnpa2b1, Tns1, Tpt1-ps3, Exoc4, Nap1l1, Cdk19, Hipk2, Lat, Rbms1, Noct,
Ggta1, Gm15500, Ltf, Ctnnbl1, Fam117a, Nrros, Cdca7, Stat5b, Csgalnact1, Foxo3, Xpo1, Pik3cd, Ctdsp2, Ankrd52, H2bc15, Dnmt1, Rps16, Mgat5, Tek, H1f3, Gipc1, Ncapd2, Arhgef12, Gm7336, Egfl7,
Gp5, Rnf213, Tubb5, Pkn1, Hmgb2, Nedd4, Hk1, Tardbp, Lrrc8d, Selp, Mlxip, Slc12a6, Jak1, Esam, Etv6, Rhob, Prkar2b, Bcl3, Hnrnpa0, Mfsd2b, Ncoa4, Pfn1, Tmem72, Ccnd3, Socs3,
Ski, Capza1, Tifab, Dapp1, Lyn, Il1rl1, H2ax, Elf1, Rps15a, Furin, Slc35d3, H2ac4, Nucb1, Mtss2, Arih1, Trappc9, Macf1, Il17ra, Epg5, Erg, Mtcl2, H3c13, H4c6, Gm28661, Ube3a,
Tle3, Cnot1, H2ac10, Kcnj5, Cpne1, Osbpl8, Gcnt2, Dtnbp1, Pcna, Fto, H4c14, Tln1, Mllt3, Topbp1, Dicer1, Rab14, H2ac18, Arhgap6, Arfgef2, Tspan14, H2ac15, Marf1, Rps7, Sla, Cnr2,
Tgtp2, Treml2, Cds2, Apaf1, Cnot6, Akap13, Rere, Oas3, Brd2, Tnik, Csnk1e, Jak3, Ppm1e, Chd7, Twf2, Sptbn1, Ubash3a, Col1a1, Tet3, Mpo, Junb, RP23-325D10, Ptgs1, Lrrc8b, Susd1,
Ppp1r15b, Ppp2r5a, Dock9, Ubr4, H2ac12, Fosb, Mast4, H2ac6, Rab44, H3f3b, Snx5, Gm10443, Rpl35rt, Prrc2c, Ctla2a, Pik3cg, H4c17, H3c6, H2ac25, Rps6, Gm42927, Mki67, Khk, Vash1, Grk2,
Actr2, Dach1, Srgn, Ddx5, Ier2, Rad21, H4c11, Ifi47, Ncaph2, Plcg2, Etnk1, Chst1, Sox5, Hmgb1, Ptprm, Adgrg3, Ptpre, Snap23, Btg2, Zyx, Fhdc1, Il6st, Ripor1, Actr3, Ccng2,
F13a1, Atp6-ps, Atf7ip, Pikfyve, Mcm7, Celf2, Nup62, Uggt1, Rpl7-ps9, Treml1, Lars2, Rpl14, Actb, Sash3, Gnaq, Abhd17b, Bltp1, Polr2a, H1f5, Atp5f1a, Ptpn7, H4c12, Wdfy3, Slc14a1, Cd44,
Arhgap45, Gm8864, Cpa3, Jam3, Muc13, Ier5, S100a8, Emilin1, Rpl18a, Plek, Lgals9, Hectd1, Hnrnpu, Sell, Gnb4, Plxnc1, Pip4k2a, Entrep3, Cdk6, Herc1, Mcm3, Slc25a5, Usp25, Il10rb, Nrgn,
Abcc4, Abhd2, Runx1, Zfand5, Gm5641, Fcgr2b, H2bc18, Klf13, Plcb2, B3gnt2, H4c1, Irag2, Rps3, Synpo2, Irf2bp2, Apobec3, H3c10, Vmp1, Bin1, Syne2, Incenp, Eif4a-ps4, Smg1, H2bc3, Ankfy1,
Apoe, Itgal, Syk, Rsu1, H2ac22, Rgs1, Itgb3, Arhgap15, H4c4, Elavl1, Taok3, Rap1b, Abtb3, Gm10052, Mib1, H2ac13, Gm5869, Pds5a, Pcnt, Ccni, Gm9385, Jund, H3c15, Fli1, H3c3,
H2ac11, Slc7a8, Acvr1b, Mdga1, Usp24, Csf2rb2, Sp1, H2-T24, Slc68a1, Stxbp4, Arhgap23, Eif4a2, Asph, Tgfb1, Serpina3g, S100a9, Zfp101, Maml3, Jun, Lig1, Rasal3, Csf3r, Htt, Lyl1

Down-regulated or lower (497):
Prdx6, Igkv17-121, Hlf, Rpl7-ps8, Unc13d, Sox12, Angpt1, Iglv1, Man2a2, Ybx3, Agpat3, Sema3c, Flt3, Zfpm1, Plppr3, Ctbp1, Ighg2b, Alad, Gtf2i, Hhex, Acsl5, Anxa13, Ermap, Eif2s3x, Mef2c,
Txn2, Zmiz2, Rars1, Dipk1b, Npm1, Krt7, Ide, Grip2, Erdr1x, Ezr, Thrap3, Itsn1, Cd2ap, Epn1, Man1a, Plxnb2, Mapk3, Cox4i1, Actg1, Nhsl3, Mbnl1, Pten, Ikzf1, Fbln2,
Arid1b, Gaa, Ccdc107, Shc1, Prdm16, Tpt1, Dnajb1, Znrf1, St13, Sbf1, Notch1, Hmgn1, Ywhaz, Mknk2, Ubap2l, Nob1, Smo, Rps8, Smarcc2, Rps6-ps4, Ankrd10, Ifitm1, Ctnnb1, Bahcc1, Per1,
Mink1, Syngap1, Ighg2c, Psmd3, mt-Cytb, H4c18, Lrp10, Patz1, Anxa5, mt-Atp6, Mecom, Cfl1, Arhgap32, Eef1g, H13, Aff3, Tcf3, Cpne2, Tm4sf4, mt-Co1, Med25, Gga2, Zc3h4, Steap2, Flna,
Lgals1, Tecr, Rpl41, Tfdp2, Akr1a1, Ocrl, Slc6a6, Bex3, Gm12896, Trabd, Cyp51, Scd2, Prg2, Ptk2b, Dst, Kcnn4, Uba52rt, Smarca4, Cep170b, Impdh1, Cul3, Rps13, Adgrl2, Mlf2, Rpl7a,
Rnf220, Ncor2, Fbxl19, Hdgfl3, Igkv10-96, Aqp1, Git1, Vwf, Prdx1, Nudc, Rpl13, Rpl36, Acaca, Chka, Mdn1, Hsp90ab1, Glod4, Tob1, Sik1, Myo18a, Csde1, Clstn3, Taldo1, H4c2, Myh10,
Igkv6-15, GM15662, Dnmbp, Atp1a1, Mprip, Anxa3, Pklr, Eef2k, Scaf4, Aldoa, Cttn, Snrnp70, Chd3, Nsun2, Wars1, Rack1, Usp7, Parp1, Ccnd2, Rps28, Cd47, Itih5, H2-Q7, Bcor, Gm8730,
Iglc1, C1qtnf12, Gm12895, Hnf4a, Shisa5, Hnrnpm, Pgrmc1, H2-Q4, Cd63, Nfix, Ppan, Emc10, Rps5, Serinc3, Fkbp4, Hspg2, Mvb12b, Maz, Adamts10, Bcl11a, Phgdh, Foxp4, Celsr1, Atp2b4, Macroh2a1,
Ptms, Sox4, Adcy6, mt-Co2, Eif3c, Card10, Aco2, Hmgb3, Anxa2, Ergic1, Abr, Ankrd50, Rab37, Rpl13a, Tle5, Eef2, Minpp1, Igkv1-117, Extl3, Msi2, Rps12-ps3, Bax, S100a6, Cd24a, Supt6,
Ybx1, Fam117b, Mid1, Arhgef18, Myof, Myc, Eif4b, Rpsa, Tspan4, Vat1, Hdlbp, Epb41l4b, Ywhae, Cables1, Igkv5-48, Tnfaip8, Selenop, Ighv9-3, Ccnd1, Ddb1, Rpl37, Adgrg1, Ywhag, Coro2a, Timp2,
Arid1a, Rps17, Slc12a2, Gprasp1, Tcf20, Fam120a, Ighm, Ccng1, Cbx6, Mif, Abl1, Igkv8-21, Itpr3, Serbp1, Lpin2, Rps18-ps6, Sfi1, Arpc1b, mt-Co3, Gm13456, Vars1, Clint1, Setd1a, Nars1, Pdxk,
Zfp36l2, Ndor1, Atg7, Calr, Sars1, Sidt2, Crot, Def6, Trp53bp1, Tpi1, Rpl7, mt-Nd5, Rpl3-ps1, Rnf10, Slc25a1, Rps16-ps2, Tbkbp1, Crtc1, Rock2, Fads2, Cux1, Ighv14-2, RP23-402O17, Spop, Cracd,
Srebf2, Ca2, Jchain, Ank1, Dctn2, AC149090, Rpl24, Cdh1, Gm12715, Hjurp, Ptk7, Lmna, Trrap, Obsl1, Smarca2, Maged1, Ptprs, Nfe2l1, Als2, Fkbp1a, Ces2g, Tob2, Itga3, Rps15, Slc25a4,
Fasn, Coro1b, Tnfaip2, Hnrnpdl, Def8, Leng8, Adgrl1, Tsc22d1, Ccdc88c, Rpl19, Anxa6, Arhgef5, Rpl31, Rnf187, Spns2, Spn, Tubb4b, Stom, Aldh2, Bicc1, Tfr2, Ppp6r1, Prrc2a, Ucp2, Phb2,
Krt8, Igf1r, Samd4b, Akt1s1, Ssr3, Eif5a, Krt18, Hacd3, Myo1d, Tmbim6, Ints1, Trap1, Tnpo1, Zfp385a, Pum1, Cad, Ern1, Eno1b, Lmo2, Tnpo2, Mlec, Kmt2d, Zmiz1, Nucleolin, Cyb5b,
Ptpa, Set, Gemin5, H1f10, Ttll12, GM20390, Anks1, Igha, Hnrnpa1, Slc45a4, Macrod1, Vdac1, Nfic, Hdgf, Gm13394, Larp1, Txndc5, Pcnx1, Gm10163, Eif4g1, Igf2r, Lrp5, Gapdh, Tkt, Gramd1a,
Zc3h18, Emp1, Abcc1, Anp32b, Eef1a1, Abca7, Rpl23, Hspa9, Hspa8, Cct3, Eef1b2, Pea15a, Aplp2, Ctsd, Lsp1, Sun2, Rai1, Pitpnm1, Ubb, Stard10, Gm4366, Eif1, Igfbp4, Cluh, Zfp532,
Ccn2, Fut8, Krt19, Hnrnph1, Lgals4, Anxa4, Fth1, Mef2d, Abca2, Ptp4a1, Nisch, Mgat3, Rps14, Myb, Gm9843, Dedd2, Fmnl1, Vamp5, Rps2, Padi4, Gclc, Rpl28, Mllt6, Lgals3bp, Hip1r,
Ano1, Spint2, Alkbh5, Galnt6, Kcnk12, Trim28, Hnrnpa3, Pabpn1, Notch2, Osbpl1a, Clstn1, Ca1, Ftl1, Slc7a5, Calm3, Gpi1, Rpl28-ps1, Rpl10a, Gabbr1, Ephx1, Lasp1, Pglyrp2, Srsf2, Aff4, Pfkl,
Rpl18, Ube2m, Rpl11, Pabpc4, Bcl2, Pign, Nfatc2, Luc7l2, Rpl12, Cyfip2, Spp1, Srcap, Rplp1, Gsto1, Dusp6, Cdk4, Golm1, Agrn, Clu, Rpl6, Ankrd13b, Mgat1, Igkc

Set: Runx1 Bone marrow Deficiency GSE67609
Study: GSE67609
